Organism: Mus musculus
Source: Enrichr library RNAseq Automatic GEO Signatures Mouse
Set type: genes differentially expressed between conditions of a GEO RNA-seq study

Up-regulated or higher (250):
1110004F10Rik, 1110038F14Rik, 5730409E04Rik, Acp1, Actb, Ahi1, Ahnak2, Ank3, Anp32a, Anxa5, Apoe, Arf4, Arhgdig, Arid1a, Arl6ip1, Atp1a1, Atp5f1c, Atp5mc2, Atp5mk, Atp6v0c, Atp6v1g1, Atp6v1g2, Atraid, Bag6, Basp1,
BC005537, Bmyc, Calb2, Calm1, Calm2, Calm3, Camk2n1, Cartpt, Cbx3, Cbx5, Ccn1, Cd47, Cd81, Cdc42, Cebpd, Chchd2, Chrna3, Cirbp, Clu, Cmpk1, Cnbp, Coro2b, Cox5a, Cox6a1, Cox6c,
Cox7b, Coxfa4, Cp, Cplx1, Crip2, Csnk1a1, Ctif, Cuta, Cyb561, Dbi, Dok5, Dstn, Edf1, Eif5a, Elavl3, Elmod1, Elob, Emd, Epdr1, Epha4, Erhrt-ps, Fam184b, Fkbp3, Fth1, Fxyd7,
Gap43, Gm10053, Gm15427, GM15662, Gm2026, GM20388, GM28048, Gm29216, Gm42715, Gm4792, Gm6565, Gpr26, H1f4, H2bc27, H3c6, H3f3b, Higd1a, Hint1, HIST1H2AP, Hmgn2, Hnrnpab, Hsbp1, Hspb8, Hypk, Irf9,
Isl2, Jun, Junb, Kdg4, Kif1a, Kif2a, Lamp5, Lamtor5, Lrrc17, Maip1, Map1a, Mapre3, Mapt, MARC2, Mark4, Mcts1, Mecp2, Mlf2, Mrfap1, mt-Atp6, mt-Co1, mt-Co2, mt-Cytb, mt-Nd1, mt-Nd2,
mt-Nd4, mt-Nd5, mt-Nd6, Mtrnr2l7, Myl12b, Naca, Nacc2, Nav1, Ncald, Ndufa12, Ndufa6, Ndufaf5, Ndufb3, Ndufc2, Ndufs6, Ndufv2, Nefl, Nefm, Nfat5, Nlgn2, Nol3, Nr2f2, Nrn1, Nutf2-ps1, Nxph1,
Oaz1, Pam, Parm1, Pcp4, Pcsk1n, Pgk1, Pou4f1, Ppia, Ppp1r9b, Prkar1a, Prorsd1, Prrc2b, Prrc2c, Prss56, Ptges3, Ptms, Pvalb, Rab11b, Rab11fip2, Rab12, Rab14, Rab18, Rab2a, Raly, Ramac,
Rbpms, Rere, Rgs4, Rlbp1, Rnasek, Rnf13, Rprm, Rps15a, Rps16-ps2, Rps24, Rtn1, Rwdd1, S100a10, S100a16, Sap18b, Scamp3, Scn1a, Sdhaf4, Selenot, Serbp1, Sf3b6, Spp1, Sh3bgrl3, Skp1, Slc25a3,
Snapc2, Snapc3, Sncg, Snx3, Sparc, Spock2, Spr, Sprr1a, Srrm1, Srrm3, Stat1, Stat3, Stk11, Stmn1, Stmn2, Sub1, Sumo2, Tapbp, Tbc1d19, Tceal8, Thy1, Tigd2, Tm2d1, Tmco1, Tmed2,
Tmsb10, Tmsb4x, Tppp3, Trf, Trim66, Tsc22d1, Tspan13, Ttc33, Tubb2b, Tubb3, Txn1, Tyw5, Ube2d1, Ube2d3, Uchl1, Vamp7, Vapa, Wasl, Wfs1, Yipf1, Ypel5, Ywhae, Ywhah, Zc2hc1a, Zcrb1

Down-regulated or lower (250):
6430548M08Rik, Aacs, Aars1, Abcb9, Adarb2, Adcy8, AI854703, Anapc2, Ankrd6, Ap1b1, Arf3, Arfgef3, Arhgap24, Arhgef4, BC029722, Bdkrb2, Cacna2d2, Cacng3, Camta1, Cavin3, Ccdc71, Ccl21f, Cct7, Cdh22, Cdh4,
Chrm1, Clstn1, Cltc, Copg1, Coq8a, Cpne6, Cracdl, Crebl2, Crmp1, Crx, Cry2, Cryaa, Cryba1, Cryba2, Cryba4, Crybb1, Crybb2, Crygb, Crygc, Crygs, Csnk1d, Csnk1g2, Ctnnb1, Cx3cl1, Cxcl14,
Cyfip2, Dapk1, Ddb1, Dgkq, Dhx15, Dhx30, Dicer1, Dip2a, Diras2, Dkk3, Dlgap1, Dnajb5, Dnajc7, Dnm1, Dpysl4, Drd1, Dscam, Dynlt1-ps1, Rho, Ece1, Ece2, Efemp1, Eif4g2, Elmo1, Eml2,
Eml4, Enpp5, Ewsr1, Exoc4, Fads2, Fbxo45, Fibcd1, Flrt2, Gabarapl1, Gabra3, Gabrb2, Gabrd, Gad1, Gad2, Galnt14, Galnt2, Gas6, Gcdh, Glp2r, Gm5537, Gnat1, Gnl1, Gnl3l, Gpr153, Grip1,
Grm7, Grn, Gtf2ird1, Hapstr1, Hcn1, Hdac5, Heatr3, Hmgcr, Ift140, Ipo13, Ipo9, Isca1, Itm2c, Jade1, Josd1, Kcna1, Kcnab1, Kcnc2, Kcnip1, Kcnip3, Kcnj9, Klc4, Klhl22, Krt8, Ldlr,
Lim2, Lpl, Lratd2, Fez1, Man2a2, Mapk14, Mapk8ip3, Mars1, Mex3c, Mkrn1, Mmp24, Mon1a, Nab2, Nanp, Nckap1, Ndrg4, Necab1, Ngef, Npnt, Nr1d2, Nsmf, Nudt3, Oga, Parg, Pcdh20,
Pcdhgb2, Pde6b, Pex5l, Phc2, Phgdh, Pias1, Pigg, Pink1, Pitpnm1, Pja2, Podxl2, Ppip5k1, Ppp1ccb, Ppp2r5d, Prkcb, Prmt1, Prpf19, Prpf39, Prpf40b, Psmd2, Ptprk, Pwwp2b, Rbbp4, Rbm10, Rfx5,
Rgs3, Rgs9, Rims2, Rims3, Rnf25, Sag, Ro60, Rubcn, Sars1, Scd2, Scn3a, Sdha, Sema6b, Sesn2, Shfl, Shisa8, Slc15a4, Slc22a17, Slc4a10, Slc66a2, Slc6a1, Slc6a11, Slc6a9, Slit2, Snx8,
Sorcs2, Sp3, Spock3, Stc1, Stxbp5, Sv2a, Svop, Tacr1, Tbl3, Tcaf1, Tgfb3, Thoc3, Tkt, Tmem132c, Tmem43, Tmem94, Tnc, Tob2, Top2b, Tpp1, Tppp, Trib2, Trim16, Tspyl4, Tuba8,
Tufm, Uaca, Ubb, Ubc, Ubqln4, Uckl1, Ulk2, Uso1, Usp20, Usp47, Utrn, Vcpip1, Vps16, Wdr1, Wdr6, Wdr77, Wrnip1, Xkr4, Xpnpep1, Zbtb48, Zbtb7a, Zfp263, Zfp292, Zfp41, Zfp740

Set: Defined Magnitude Intraocular Elevation GSE122205 2
Study: GSE122205
